LJP005 PC3 24H-AZD-6482-0.37
Homo sapiens, Enrichr library LINCS L1000 Chem Pert

Set type: genes differentially expressed after treatment with a drug or compound
Resource: https://clue.io/

Up-regulated or higher (37):
ALDH5A1, ATP9A, BCL6, CHN1, CMAHP, CSTA, CTSK, DCN, DNAJC12, DSP, FEZ2, GALNT6, GFOD1, HNMT, IFI27, IGFBP2, KAT6B, KLK10, KRT4, LGALS8, LUM, MSMB, NFATC3, P4HTM, PIK3C2B,
PTGDS, RND3, RPS11, S100A9, S100P, SLC5A6, SPRR1A, TFRC, TNFRSF21, TNS3, TSPAN4, XIST

Down-regulated or lower (34):
- MMP1 (matrix metallopeptidase 1)
- GALNT14 (polypeptide N-acetylgalactosaminyltransferase 14)
- SERPINA1 (serpin family A member 1)
- SRRM2 (serine/arginine repetitive matrix 2)
- TNFAIP6 (TNF alpha induced protein 6)
- SPP1 (secreted phosphoprotein 1)
- PDZK1 (PDZ domain containing 1)
- KRT19 (keratin 19)
- SNN (stannin)
- DDIT4 (DNA damage inducible transcript 4)
- SERPINA3 (serpin family A member 3)
- PALLD (palladin, cytoskeletal associated protein)
- SSBP2 (single stranded DNA binding protein 2)
- OLFM1 (olfactomedin 1)
- ST3GAL5 (ST3 beta-galactoside alpha-2,3-sialyltransferase 5)
- NT5DC2 (5'-nucleotidase domain containing 2)
- SFRP1 (secreted frizzled related protein 1)
- NPTX2 (neuronal pentraxin 2)
- MDK (midkine)
- ADM (adrenomedullin)
- TNC (tenascin C)
- GPRC5B (G protein-coupled receptor class C group 5 member B)
- IL7R (interleukin 7 receptor)
- SCG5 (secretogranin V)
- SLC6A8 (solute carrier family 6 member 8)
- GBP1 (guanylate binding protein 1)
- ANXA2 (annexin A2)
- YWHAE (tyrosine 3-monooxygenase/tryptophan 5-monooxygenase activation protein epsilon)
- CXCR4 (C-X-C motif chemokine receptor 4)
- SOX9 (SRY-box transcription factor 9)
- NTRK2 (neurotrophic receptor tyrosine kinase 2)
- LOX (lysyl oxidase)
- MGAM (maltase-glucoamylase)
- GBP2 (guanylate binding protein 2)
